LJP007 A375 24H-dinaciclib-3.33
Homo sapiens, Enrichr library LINCS L1000 Chem Pert

Set type: genes differentially expressed after treatment with a drug or compound
Resource: https://clue.io/

Up-regulated or higher (159):
AAMDC, ACKR3, ADA, ADCY1, ADD3, ADH1B, ADH5, ALDH5A1, AQP3, ASMTL, ASPN, ATF3, ATP1A2, ATP2B1, BBLN, BTG2, CCL4, CCL8, CCN1, CCND2, CDH1, CDH11, CES1, CFD, CFLAR,
CHAC1, CILP, CKB, CLDN7, CLEC11A, CLEC7A, CLU, COG5, COL18A1, COL1A2, COL4A5, CPE, CPM, DACH1, DIRAS3, DPYSL3, DSP, DUSP1, EGR1, ELN, EMP1, ENTPD3, ESR1, ETS2, FBLN1,
FGFR3, FGG, FOS, FOSB, FOXF1, G0S2, GADD45B, GALNT12, GLUL, GPM6A, GPR183, GPRASP1, GREB1, GUCY1A1, GUK1, GUSBP3, HCAR3, HIP1, HP, HSD11B1, ID4, IDO1, IER3, IFITM1, IGFBP5,
IL1R1, IL6ST, ISG15, ITGB2, ITM2A, JUN, JUNB, KCNJ2, KCNQ1, KRT13, KRT19, LAMP3, LCN2, LEF1, LMO3, LOC100170939, LOC100272216, LRRC17, LTBP1, LYN, MAOA, MAP7, MAPKAPK3, MDM2, MEIS1,
MFAP4, MN1, MSRA, MXRA5, NCAM1, NELL2, NGRN, NHERF1, NID2, NR1H2, NR4A1, NR4A2, NTS, NUPR1, OLFM4, ORM1, PCOLCE2, PCSK5, PEG3, PHKA1, PLPP3, PLPPR4, PPP2R5E, PRKAR2B, PTN,
PTPRD, RAB25, RASGRP1, RBP1, RBP4, RGS5, RHOBTB3, ROBO1, SCG2, SELENOP, SERPINA1, SERPING1, SH2D1A, SLPI, SORD, SPARCL1, SPINT1, STC1, SULF1, SUSD4, TBC1D9B, TCF4, TFPI2, TMSB15A, TRBC1,
TSPAN7, TYROBP, VPS28, WLS, WSB1, XAF1, ZNF264, ZNF331, ZSCAN18

Down-regulated or lower (87):
ATMIN, ATP1B1, BAG3, BICC1, BST2, CA2, CALML5, CCNB2, CD164, CDC20, CDC25B, CHERP, CLTA, CORO1C, DDX39A, DIPK1A, DNAJB6, EIF5, FOSL1, FOXJ3, GDI2, GLS, HOXA10, HOXC10, HSPA14,
HSPA8, IDI1, IGL, IRS2, JCHAIN, JMJD6, KLK5, KPNA2, KRT14, L1CAM, MELK, MIA, MICU2, MTCL1, NOP56, NUP62, ORC1, PCLAF, PCNA, PFKP, PKM, PLK1, PMM2, PMP22, PNP,
POLG2, PRPF4, PTGDS, PUF60, RAE1, RNF6, RNPS1, SHB, SLC12A2, SLC16A1, SLC16A3, SLC38A2, SNRPB, SNRPB2, SOX9, SPOCK1, SRGN, STOML2, SYNCRIP, TBC1D4, TBL1XR1, TCN1, TFAP2B, TGFBI, TGFBR2,
TIMM17A, TIMM9, TM9SF3, TMEM97, TXLNA, TYMS, USP1, VCAM1, VDAC1, VGLL4, YTHDF1, ZMYM2
